Organism: Homo sapiens
Source: Harmonizome dataset NIBR DRUG-seq U2OS MoA Box Gene Expression Profiles
Set type: drug perturbation
Association: gene-drug perturbation associations by differential expression of gene following drug perturbation
Measurement: gene expression by RNA-seq

Increased expression (10):
- EIF4EBP1 (eukaryotic translation initiation factor 4E binding protein 1)
- FAU (FAU ubiquitin like and ribosomal protein S30 fusion)
- RPS5 (ribosomal protein S5)
- RPL18 (ribosomal protein L18)
- RPL36 (ribosomal protein L36)
- RPS15 (ribosomal protein S15)
- RPL18A (ribosomal protein L18a)
- RPL28 (ribosomal protein L28)
- RPL37 (ribosomal protein L37)
- UPP1 (uridine phosphorylase 1)

Decreased expression (9):
- PAPOLA (poly(A) polymerase alpha)
- RAB1A (RAB1A, member RAS oncogene family)
- DOLPP1 (dolichyldiphosphatase 1)
- MGAT5B (alpha-1,6-mannosylglycoprotein 6-beta-N-acetylglucosaminyltransferase B)
- RAVER1 (ribonucleoprotein, PTB binding 1)
- ACTG1 (actin gamma 1)
- IL32 (interleukin 32)
- SLC50A1 (solute carrier family 50 member 1)
- CENPO (centromere protein O)

Gene list: BA-66-BL56_10uM
Dose=10uM, 1-(3-Hydroxy-5-(thiophen-2-yl)phenyl)-3-(naphthalen-2-yl)urea, frizzled-4 anatagonist targeting FZD4 (Novartis, 90478321)
Link: https://pubchem.ncbi.nlm.nih.gov/compound/90478321
